CRCGN015_MCF10A_48H:C01
Homo sapiens, Harmonizome dataset Carcinogenome Chemical Perturbation Carcinogenicity Signatures

tryptamine 100.0 um perturbation at 48 h in MCF10A (Carcinogenome)

Set type: small molecule perturbation
Association: gene-small molecule perturbation associations by differential expression of gene following small molecule perturbation
Measurement: gene expression by L1000 assay

Increased expression (186):
H2BC21, TIPARP, PCK2, TXNRD1, METTL25B, HERPUD1, PHGDH, CALCOCO1, CUTA, SQSTM1, WIF1, SMIM40, WBP2, ORAI3, CCPG1, ALOX15, RAP1GAP, CUL7, ASNS, KEAP1, SLC3A2, SEMA4A, GSAP, ZBTB22, HMOX1,
TRIM13, SEPHS2, RBM15B, PIGV, CDPF1, GABARAPL2, LY6G6F-LY6G6D, PEX11A, SCPEP1, CHN1, GLRX, ECI1, UGT2A1, PRKCD, ACVR1, PPOX, KDR, PIK3CA, GTF2IRD1, PLP2, CTNNBIP1, B4GALT3, VAC14, SLC39A1, IFT70A,
CRYM, UNC50, FAM117A, CERK, DNMT3A, SLC61A1, SAMSN1, KATNB1, PTPRF, GDF15, SLC38A10, SPG11, EMC3, P4HTM, ZNF768, IQSEC2, EFHC1, VPS39, UBE2Q1, NIT1, DNAJB9, UPK1A, KLRF1, RORC, IFT27,
OLAH, CARS1, EPHX1, SARS1, CEL, GARS1, ARHGEF11, ZNG1A, ATP11B, PBXIP1, GMPR2, LOC124907782, TDRD12, TPST2, NUPR1, CAB39L, SERPINI1, HDAC5, GPR137B, TMEM94, MAP3K20, MTHFD2, NCSTN, SPG21, NEIL1,
RNF5, RAB15, YPEL5, TRIB3, AKR1A1, ATP6V1E1, TEAD3, PEA15, PKIG, AADAC, EIF3L, EIF2AK1, CPSF4, MAP2K1, SLC50A1, RAB33A, KLHDC2, IPO13, PRSS8, MOSPD1, PCCA, PEPD, ARMCX5-GPRASP2, AMPD2, RGL2,
SHFL, MARCHF8, N4BP3, HSD17B14, RNF187, CAMTA2, QPCT, TRIM39-RPP21, BEAN1, CRIPTO3, CDK5, RANBP10, INHBE, MAGEC1, SLCO4A1, SNAP29, ABCF1, ZNF208, CLN3, LDAF1, DHRS1, PPP1R16B, PLA2G7, IL12B, GFPT1,
BLVRB, ACVR2A, TSPOAP1, USP25, INSIG2, NAXD, ZNF141, B3GALT4, CYP11B2, ARID5A, GTPBP2, TRPV6, PDGFD, TSTD1, ZMIZ1, PPP1R26, TRIM45, NRIP1, GALNS, PYHIN1, DRAP1, FICD, ZBTB3, SLCO4C1, PLXNB2,
LYPD3, CNNM4, GNA14, CHAC1, GRN, CTSL, FEZF2, CCL22, DCAF8, TRAF5, PLEK

Decreased expression (233):
ANXA3, KIF14, CCNB2, PLK1, CCNA2, PSMD10, CASP7, CDCA3, TTK, PCNA, MAD2L1, BLMH, PBK, DCK, CDC20, RGS2, MELK, ASPM, FER, OAT, FXN, CLPB, DLGAP5, PUF60, MCM10,
CEP55, KIF11, DONSON, IFRD2, RXYLT1, CHEK1, IL18, CRLF3, CDK1, TRIP13, COQ3, PSMG1, ELOVL6, STMN1, CLTB, SHCBP1, CDK2, MIS18A, CASP6, ASF1B, NCAPG2, ABCE1, EXOSC9, LSM3, ADRB2,
HMGB2, SELENOW, TOP2A, TM9SF3, PRPF4, PRC1, KIF23, DNAJC9, MKI67, ENOPH1, MRPL3, SPDL1, CRYZ, NAE1, ORC6, RACGAP1, AK8, TUBB6, RBMS2, TDP1, SNRPE, NCLN, FLNA, DBR1, IFIT5,
POLA2, UBE2NL, HNRNPM, ITGAE, ANAPC15, TPX2, RPP30, MRPL12, SNRPF, MRPL39, CKS2, ASCC3, TIMM13, VRK1, ZBTB35, SLC7A6, SRMS, ZW10, CDKN3, PTGES3, BIRC5, TACC3, GABPA, SYNJ2BP, KIF20A,
FGFBP1, ANP32B, LARP7, NEK2, TARBP1, TP53RK, AGPAT5, PPP2R2A, DTL, RFC3, CCDC85C, WDR43, TROAP, BOP1, RUVBL1, HEBP1, QDPR, KIF18A, CDCA8, HMMR, DCLRE1C, POLK, DHFR, CDK7, EZH2,
CSTF2, NOLC1, TTF1, PCLAF, PLIN3, MTPAP, PALS1, PSIP1, CSE1L, UBE2S, CCDC59, LBR, CENPA, PRKAA1, HACD2, SRSF3, NAPG, PARP2, CBFB, EXO1, HADH, VPS4B, CLK4, NOAZFP, ANP32E,
NUP160, ZWILCH, UCHL5, DAZAP1, CCT5, GGNBP2, PPP1R8, PAXIP1, PRMT1, HSPA4L, TIPIN, TMPO, FKBP14, YAF2, SNRPD2, CBX3, TCERG1, PLAC8, TENT5A, ATAD2, CEP76, HNRNPA2B1, NARS2, GEMIN2, MEX3C,
KANSL1, PUM3, CENPN, RMI1, EIF4E, TIGAR, CAPRIN1, PNO1, SIGMAR1, BTNL8, GYS1, SRSF2, KIN, BPNT2, GTSE1, RASSF1, ACTR6, GPSM2, MCC, CDC123, PSMC3IP, SMC4, INPP4B, HJURP, RRM1,
KPNA2, GTPBP8, TXNDC9, MTA2, VBP1, PRR11, TGFBR1, CDK4, RUVBL2, AGTPBP1, LAS1L, PSMA4, MRPL19, NSUN3, FRS2, ATP5F1A, NUBPL, SREK1, GALNT2, EXOC5, KIF2C, LIN7C, GPD2, DSN1, UBA3,
MRPL42, ECT2, CEBPZ, P2RY2, HAUS4, SOCS6, MYBL2, GNA11
